Organism: Homo sapiens
Source: Enrichr library LINCS L1000 Chem Pert Consensus Sigs
Set type: genes differentially expressed after treatment with a drug or compound
Resource: https://maayanlab.cloud/sigcom-lincs/#/Download

Up-regulated or higher (246):
AASDHPPT, ACAA2, ACYP2, ADAM19, ADD3, ADGRL2, ADIRF, AHCY, AK4, ALG8, ANKRD46, ANOS1, ANXA1, ANXA2, APBB2, APOBEC3B, APOC2, AQP4, AQP9, ARHGEF6, ASCL1, ATF3, BEX1, BST2, BTG3,
CBFB, CCDC90B, CCK, CCN1, CD302, CD53, CD58, CD69, CD93, CDC20, CDC42, CDC42SE1, CDO1, CETN3, CFI, CGRRF1, CHEK2, CHI3L1, CHL1, CHRNA9, CLIC5, COL3A1, COL5A2, COMMD8, COPS5,
COQ10B, COX7A2, CPQ, CPVL, CRABP1, CRIPT, CRYZ, CSRP2, CTSO, CXADR, CXCL14, CXCL2, CXCL3, CXCL8, CYB5R4, CYC1, CYCS, DIRAS3, DMAC2L, DOK5, EAPP, EFHD1, EIF2S1, EIF4E2, ELOC,
EMP1, EMP2, ENOPH1, ENPP4, ENY2, ERGIC2, ERP44, ESR1, EVI2A, F3, FABP5, FABP7, FAM107A, FAM162A, FKBP1B, FOXG1, FRZB, FZD6, GAD1, GAP43, GATM, GBP1, GCH1, GEMIN2, GGH,
GJA1, GLDC, GMFB, GMFG, GNAS, GOLT1B, GPM6B, GPR37, GPRC5A, GSTO1, GTPBP8, HERC5, HEY1, HIGD1A, HILPDA, HNMT, HNRNPL, HOPX, HPF1, HPRT1, HSPA2, HTRA1, ICAM2, ID3, IFI6,
IFIT1, IFIT2, IFIT3, IL17RB, IMPA1, ISG15, ITGB1BP1, KCNJ2, KLF9, LAMP5, LAPTM5, LDB2, LPL, LRRC17, LRRN3, LSM1, LY86, LYPLA1, LYRM1, MAMLD1, MNAT1, MRPL13, MRPL15, MRPL39, MSR1,
MT1E, MT1F, MT1G, MT1H, MT1HL1, MT1M, MT1X, MT2A, MYBPC1, NAT1, NDUFB5, NEBL, NREP, NRIP3, NXT2, OASL, OLFML3, OSTF1, PDCD10, PEX2, PFKL, PGAM1, PHLDA1, PLAC8, PLEKHF2,
PLIN2, PLPBP, PLS3, PLSCR4, PMP2, POLE2, POSTN, PPP2R3C, PSMA1, PSMA4, PSMA5, PTN, PTX3, RBBP8, RBP1, RCAN1, RCN2, RGS2, RGS4, RMDN1, RNASE1, RPA3, RPRD1A, SAMSN1, SATB2,
SCG2, SCRG1, SDC2, SDC4, SELENOW, SERPINA3, SERPINI1, SF3A2, SKP1, SLC26A3, SLC2A10, SLC35A5, SLC35G2, SLIRP, SNX10, SPARCL1, SRGN, SRPX2, STX12, SUMO3, TEK, TEX10, TFPI, THAP1, THBD,
TIPRL, TMEM100, TMEM126B, TMEM14A, TMEM176A, TMEM176B, TMEM47, TMSB15A, TNFAIP6, TP53I3, TPM4, TSPAN12, TUBB2B, TXNDC9, UBE2V2, UBE2W, UCP2, VSNL1, WIF1, YWHAE, ZNF226

Down-regulated or lower (241):
BCL11B, ABCC10, ANXA3, CRISP3, KLC1, ENAH, COL15A1, PMEPA1, CAPN2, ANKLE2, TBC1D8, ACADVL, DEGS1, ZNF586, AZGP1, VNN1, TACC2, SDHA, CDC25B, KIF5B, OGA, IRAK1, TGFBR2, PERP, CTDSPL,
TCN1, SEMA3C, AKT1, SLC6A8, SVIL, CITED2, ZC3H11A, NOTCH2NLA, SYNE1, HDLBP, SERPINE2, FAM193B, SMTN, GSPT1, FZD2, TFF1, ACIN1, TSPYL1, PSCA, TRIB3, MGLL, NBEA, ITGA6, DSP, PRPF8,
NPIPA1, AUTS2, ISCU, PI4KA, MPO, SPATA20, IGF2R, ZZEF1, ALDH1A1, KLK11, G6PD, CLGN, ZDHHC11, RBM5, CDC34, IQCE, HERC1, SPINT2, HNRNPA1, YBX3, TBL1X, TRIO, FUT9, ZC3H12A, SETD5,
KCNK3, ZNF266, ACKR1, TNFAIP2, ZBTB18, TARBP1, SPG7, ULK1, PILRB, PIEZO1, LUC7L3, FAM50A, MLPH, TPD52L1, LCN2, TBCD, RNF130, PRG2, KANK2, AP3D1, TBX3, PLCB4, CTBP2, DUS1L, JAK1,
KDM3A, DDX42, TPCN1, TGM2, TOX3, DMXL2, GAPDH, ACSL1, ATXN7, AKR1C2, NDUFV1, OXA1L, PFKM, RNF10, LPIN1, FHOD3, CYFIP2, NPC1, GABRE, APOD, CLDN1, SH3BP4, GOLGA4, MNS1, CEBPB,
FBLN1, AKR1C3, NR3C1, TARP, PKD2, HMOX1, NSDHL, RABEP2, TM4SF20, AKR1C1, CDS1, TRIM16, KRT7, PFKP, KMT5B, CHD8, DDX3X, SLC6A15, RBCK1, GNA11, UPF3A, TMC5, SHMT2, SUN1, CEACAM6,
NXN, KDM6A, NBPF10, IGFBP6, LSS, DUSP4, PAEP, PMM2, FTH1, AMIGO2, CHMP6, GALNT14, FAM117A, P4HB, GCNT3, AKR1B10, MLXIP, QPCT, L1CAM, CD46, PGD, RBPMS, TPR, EPCAM, DYNC1H1,
ANKRD10, GOLGA8A, FSTL3, CUX1, LAMB1, TRIM44, IDH3B, GSE1, BCLAF1, RREB1, CYP1B1, PDZK1IP1, SETBP1, COL7A1, MAP7, FLNA, SFRP1, NRP1, PPP1R15A, JMJD6, CTSA, BCL2L2, ABCC1, KLF1, PAN2,
TFPI2, IRS2, CDC16, PIP, SLC16A6, SIK1, PAFAH1B1, ZNF638, UGDH, SNRNP200, GDF15, PXN, AGR2, PCNA, TM9SF3, FADS2, CBLB, ABCC3, TFAP2C, GALNT7, PPOX, PITRM1, FXYD2, CLN3, COPB2,
PNN, SLC25A6, NKX3-1, CLCA2, KYNU, MICAL1, OGT, TGFBI, CDK5RAP3, LPCAT1, GTF3C1, RPL10, TLE1, SEC16A, LTF, EIF3B

Gene list: Fadrozole
